Set: BRD-K70851916
Species: Homo sapiens
Database: Harmonizome dataset LINCS L1000 CMAP Chemical Perturbation Consensus Signatures
Set type: small molecule perturbation
Association: gene-small molecule associations by differential expression of gene following small molecule perturbation
Measurement: gene expression by L1000 assay

Increased expression (206):
CARD14, ASF1B, PRRG3, HSD17B1, FAM153A, KIR3DL1, BLVRA, COLEC12, TREX2, GGCT, GJB5, GPR87, OR11A1, SERPINB13, OR3A3, POLM, ABHD11, AURKB, RPS26, NXPH3, CHAF1B, RAE1, ORMDL2, ZNF629, MAB21L4,
NBR2, CCDC177, SNED1, OR1E1, PAX7, BRME1, CASP4, GNLY, BLMH, PRSS21, NEIL3, RAB5IF, SLC35F6, ADAM29, KIF24, GALK1, BMP7, PSMA5, MCM3, LY6E, LGALS14, GCM1, CLEC2D, PRSS22, DISC1,
RAD54L2, ALOX15B, GJA5, LBR, TEX12, OR7A17, RLN1, SLC6A4, TUBB6, SH2D1A, NCR3, CDK5RAP1, GJA3, ZC3H13, ATXN8OS, ABCA4, COPS8, SP140, MLN, ZMPSTE24, ACTL8, XPA, NDUFA8, PADI3, MRM2,
MTCH2, CYP2U1, CDC45, CDH10, KRT83, MCTS1, PCDHB8, GHSR, PSMA2, PSMD11, FAT4, PHF10, PROSER1, RNF14, OR2J3, AMHR2, NPBWR2, TBXAS1, MBD2, ZNF613, ABCA6, ALG5, SLC15A1, SUZ12, TAS2R13,
LSM8, JPT2, CYB561D2, POLR3K, FKBP5, MOB1A, GTF3C5, EXO1, MLNR, ZDHHC14, FUT3, IL18BP, PWP1, NECAB3, PSMB2, S1PR5, SFMBT1, PPP2R2D, MRPS7, HOXD11, SKIC8, IFNG, IFNW1, OTUB2, PDE6A,
ITGB8, RNASEH1, MALL, GABPB1, CGB3, GTF2E1, NCAPH, OR10H2, CASP8, TACO1, EDC3, CFAP69, CLSPN, CCR1, MARCO, PSMB8, TNNI3, TDP2, FASTKD3, ATP5MC3, PHEX, SAR1B, CCT6A, TDRD3, SLC7A4,
AANAT, SDHB, CAB39, KCNJ10, NUP107, PVT1, SERPINA1, GRP, ATOX1, PRPF40A, DCAF15, ZNF35, ABCA12, RALB, DNAAF11, SOHLH2, ACR, POP4, NUDT2, SLC67A1-AS, ANGPTL4, ISOC1, MYRF, CCNE1, NDUFA6,
TEDC2, METAP1, CEACAM3, SLC13A4, SOX21, MYO16, POLR2D, FGF18, PREX2, IL9, ABCD3, AOPEP, RABL6, KIR2DL4, HNF1B, HMOX2, BMP3, PBRM1, SMC2, CDT1, SEPTIN8, CD8B, H4C1, MRPL22, TEAD3,
COX5A, NEK3, MYL2, RBMX, DMAC2L, RAPGEF3

Decreased expression (196):
OXSR1, DENND5A, PHACTR1, MYL9, MAN1C1, ARMCX1, TADA3, SLC2A3, FHIT, PPP1R15A, ARMCX2, ARL2, CXCL8, DNAJB2, STAC, DENND2B, FAM193B, FAM13A, ANKRD13C-DT, MICAL1, RAB1B, TNIP2, CD83, PITX2, KCNS3,
MINAR1, KLF2, ACTC1, S100A7, NAV2, DMPK, RPL23AP7, MTCH1, ZC3H12A, WASF1, TAGLN, SERPINI1, SATB1, AGO3, GYPB, PBXIP1, GTF2E2, KRT16, SOD2, AMPD3, HDAC5, TBC1D13, TTLL1, CTSG, OLFML2A,
MMP8, EXTL2, PRAMEF10, CNN1, CYLD, KLHL26, FTL, TEX41, DALRD3, TNFAIP3, ABAT, PLPBP, RGS16, UST, IL24, LCN2, APP, PLPP3, PLVAP, EXD2, PPFIBP2, AZU1, RND3, BPI, GNG7,
RAB6B, ENOX2, JADE1, TMEM204, RNMT, KRT75, ARHGAP12, CEACAM8, SRPRB, RHCE, LMOD1, ZNF639, ATG101, CUTA, ZMIZ1, ATP6V0E2, NMRK1, ARMCX3, KRT34, FZD7, BBX, CRISP3, TBX3, ACKR2, KLF7,
PIK3C2G, EIF2AK3, TLN2, MTMR14, RET, MAGI2, IPCEF1, GYPA, PGLYRP1, RRAGD, TSC1, KCNK3, FIG4, MBNL3, RNPS1, PRKCA, MYL4, SLC16A2, CDKL1, KCNH2, BMP2, CSRP2, RRAGB, RRN3, CDK14,
HBD, UROD, MYLK, JMJD6, KLF9, YRDC, CCDC81, ACTN1, PADI4, PPP3CC, NAV3, S100A12, RRP12, DCAF16, FLCN, TLE1, DUSP5, PSG7, ARPC4, BDKRB1, SERP1, LYRM1, CAMTA1, PPP2R5E, CARD9,
CDK6, PPME1, ELMO1, KRT38, CHMP7, RGN, LINC01963, KXD1, TBXA2R, ZBTB10, NFASC, EGF, ERLIN2, SLC4A1, C5, XK, CNPPD1, TESMIN, ADM, PLCB4, FERMT2, TIMP3, EDNRB, AFF3, ZNF175,
CXCL2, GYPC, SLC12A6, JUND, RGS4, GPBP1L1, RIC3, SPTA1, PRG2, SMARCA1, ICAM1, ALDH6A1, GEMIN8, JUP, ESRRG, MBTPS1, S100A9, PCF11, MORF4L2, NUP62, MPO
